Organism: Homo sapiens
Source: Harmonizome dataset Carcinogenome Chemical Perturbation Carcinogenicity Signatures
Set type: small molecule perturbation
Association: gene-small molecule perturbation associations by differential expression of gene following small molecule perturbation
Measurement: gene expression by L1000 assay

Increased expression (31):
ZW10, COMP, MAP7, PRR7, HERC6, AGL, CHMP6, GADD45A, SLC27A3, LGMN, BLMH, BCL7A, GNA15, DDR1, LYN, GHR, MOK, ANKRD10, TXLNA, P4HTM, LOXL1, SPINT1, INTS15, CLDN7, AEBP1,
HBA1, CPSF4, CAPN1, PDGFRL, NOSIP, CLN3

Decreased expression (30):
NUP85 CDC45 KDM3A COG2 MRPS7 MRPL58 SAP30BP TIMP1 GNPAT KIF20A RBM34 DNTTIP2 SCYL3 JPT1 CBR3 NAT9 CARMIL1 GRB2 ATP5PD PIBF1 TOMM20 TRIM9 FERRY3 FOSL1 ACOX1
USP21 CLPX PRR16 LLGL2 EXO1

Gene list: CRCGN015_MCF10A.WT.HP_24H:A03
DMSO perturbation at 24 h in MCF10A.WT.HP (Carcinogenome)
